Organism: Mus musculus
Source: Enrichr library Gene Perturbations from GEO
Set type: genes differentially expressed after knockdown, knockout, mutation or overexpression of the named gene
Resource: http://www.ncbi.nlm.nih.gov/geo/

Up-regulated or higher (321):
Gbp3 Nfkbia AI662245 Acaa1a LOC100503966 Nr4a1 Gm2629 Nlrc5 1110014L15Rik Cd3g Ptprc Retnla Ctla2a Mgp Clec4a3 Clec3b Cebpd Atf3 Slc6a1 C330006P03Rik 4930567K12Rik Asgr2 Egr3 3110038A09Rik Gzma
Cd3d Gm4117 Serpinb11 Smc4 Gadd45g Lrg1 Syce1 Serpina3g Crygd Prl6a1 LOC552901 3930401B19Rik 2210408I21Rik Rab25 Drc1 Sgk1 H2-Eb1 E230032D23Rik Txnip Nptx2 1200015M12Rik H2-Ab1 D10Bwg1070e Fkbp6 Scart1
Trgv1 Wfdc17 Adm C4b 2900022M07Rik Rbm3 Kif4 AW495222 H2-Aa Dcp1b Ifi47 Casp8ap2 Fos Ccl12 Ctag2 Hnf4aos AY512915 Nupr1 LOC100504854 Zp1 Cd2 LOC381765 Gulo Psg23 4930521G14Rik
Ikzf1 D5Ertd798e Ltb 4930412B13Rik Eno1 Cited1 Stra6 H2-Q2 Crip1 Krt24 Gbp4 Olig3 C230011H18Rik Osmr E330020D12Rik 4930518J20Rik Nt5dc2 Tafa4 S100a11 Cks2 Lck 5830436I19RIK Mapk8ip1 Rrad Xlr4c
Depdc7 Henmt1 Aox4 Cryba2 Cd74 Ddx4 Plin3 Zfp141 Slc37a2 Lgals3 Tia1 Mirt1 Serping1 Chil3 Samd9l Irgm1 Sult1a1 Lmod2 5430421F17Rik LOC100505066 Pla2g4a Ear12 Gbp2 Tex46 Aldh3a1
Ddit4 Ms4a6b Plp2 Dnajb1 Smtnl1 Kcnk6 Ccl6 Tex12 Dusp1 Ptgs2 Irgm2 Notch2 4833403J16Rik Gm8203 1200016E24RIK Pmch Ttr Gbp7 Gimap4 Nr4a3 Hspa1b C77190 Hebp1 Tgtp1 Or11h4
H2ac23 Gm6787 Gng8 Arrdc3 Cry2 Ckap2 E430024C06RIK Ly6a Vmn2r1 Lgals9 Mrpl33 Gm7536 Gbp2b Naa16 H2-Q6 Apol7c Tent5a Srgn Apold1 Fgl2 Jkampl Pcdhb9 Gpr165 Hal Gbp8
Tasor2 Trgv3 Cnmd LOC665506 Eps8l3 Rnls Gvin1 Tmem150b Angptl4 Ghrhr Clec10a Fev Junb Ly6c1 Gt(ROSA)26Sor Plin4 Cdkn1a Tsc22d3 2900005I04Rik Ramp3 Asgr1 9630002A11Rik Plaat5 Tiparp Ccn3
Depp1 Agrp 2210406O10Rik Rab37 Nrg1 Fgfbp1 Ogn Pdk4 Lbhd2 Abhd15 Fmnl1 Hspa1a Sncg 3110001I22RIK Cxcl10 Ngf H2bc18 4933406G16Rik Arg1 Plac8 Ifi202b Igkv6-23 Tstd2 Lce1c Dusp4
Irag2 Pah Etnppl C77614 Gm9895 A130040G06RIK Mcm5 Cry1 Iigp1 Gh Fbp1 Psmb9 Scrg1 Clec18a LOC102640479 Il2rg Serpinb6b Ctss Ch25h A2m Gpr151 Cd38 Arhgap44 Clec2d H2-Q7
Mki67 H2-D1 Chaserr D9Wsu90e Slc3a1 Taf5 A130033P14 Ctla2b Tcf7 Gimap5 Exoc3l4 D1Ertd564e Lat SIGLEC5 AW112010 Cox6a2 Ccl8 C3 Tinag H2-T11-ps Gbp6 Crh 4930512H18Rik Gbp10 Trpv4
Icam4 Syce2 Lgals1 C1qb Prl Tcim Hcrt Wnt16 Ear2 1700023H06Rik Myb 6030422H21Rik Zfp248 Csf2rb2 Otx1 Galr2 Ccn2 Cyp2f2 Nelfa Ifitm3 Cyp4f16 Ripk4 Mt2 Slfnlnc Egr1
Pmaip1 Phyhd1 Mt1 4833428M15Rik Cdcp3 Hmgb4 Igtp Tac2 Foxm1 Sycp3 Ampd1 Rnase2a Vwf Cckar Cep290 Cd27 Gm10512 Esm1 Fosl2 Ecscr Slc25a31

Down-regulated or lower (279):
6720468P15Rik, Gm4285, Gm6682, Cand2, GM19879, Msln, 2010003K10Rik, Hemk2, Slc16a2, D11Ertd717e, C76798, Adgrg3, Hs6st1, LOC100048743, Hhipl1, R3hdm2, Camp, Rgma, 5730433K22Rik, Ahsp, 1810009J06Rik, Sgk2, Ppnr, AI596198, D8Ertd503e,
Eppin, Ltbp4, Rnf208, Ctdnep1, Abcg5, D930020B18Rik, Asb5, Extl1, Cdh15, 6230424C14Rik, Shank1, Scgb3a2, Erbb2, Cybrd1, Or1e36-ps1, Cep83os, Vwce, 9630050E16Rik, S100a8, D9Ertd241e, Zfp9, Abcc6, 9530019H20Rik, Gm14168, AU020745,
Tnfsf13, Pth1r, Ston2, Frmpd2, Sned1, Serpinb3a, Gm10461, C80143, 3110021A11Rik, Celsr3, AI414330, Mdfic2, Il15, E330027M22Rik, Acp7, Camsap3, Ngp, Stk32b, Zfp1003, Nanog, Jph4, Gm13262, Prop1, Gm6756, Tox2,
Slc4a9, Morc2b, Robo3, Lgi4, Zswim8, Art4, Aanat, P3h3, Sbsn, Vamp2, Anxa9, B430203I24Rik, 5730416O20RIK, Arhgap33, C030044O21Rik, Plin5, A330068G13Rik, Dlx6os2, BC068157, Fbxl16, Ccl27b, Hsbp1l1, Rasd2, Selenon, 6330411D24Rik,
F13b, 4933421D24Rik, Col26a1, GM19824, Notch3, Mettl27, 8030425K09Rik, 2610306M01Rik, Gsx1, D5Ertd422e, 8430437O03Rik, A930036K24Rik, 9130221J17Rik, Ttyh3, Olfml3, 2900052L18Rik, Rbm11, 5330439K02Rik, LOC100040645, Tmem121b, Nrip2, Tal1, Mpped1, D2Ertd623e, Epha2,
5330423I11Rik, A930041H05Rik, Samd4b, Vmn1r9, 3100003L13Rik, Glt28d2, Naip5, Gm21953, Carmil3, Lyzl4, 4930481B07Rik, Pkdrej, Asic1, Lhx1, AU022240, Scn10a, A930012M21Rik, Cldn16, AW552393, Arhgap36, 5930427L02Rik, Nkx2-2, Adgb, Clta, Caskin1,
Col24a1, 9230102K24Rik, D10Ertd638e, Pde6b, Ppbp, C78893, Egf, Or10d5j, Cnr2, Gm4632, Tex19.1, Gli1, Gm17597, D330005C11Rik, 4930528A17Rik, Sowaha, 2700022O18RIK, H1f8, Taf7l2, Ehhadh, Trim32, C78505, Nrl, Polr2a, Fgb,
4833411C07Rik, Dlk1, 9930012K11Rik, Hes5, Gm9861, GM17456, Tyms, Slc30a8, 4933424M12Rik, Prokr2, Adamts18, Mid1, 2900073C17Rik, Ltf, Acr, Atxn2l, Bid, 4833412E19Rik, Mrgpre, Ihh, Cabcoco1, Camk2n2, Meig1, Aym1, Mir124a-1hg,
LOC100503186, Rslcan18, Panct2, Gm19521, E2f2, Cacng4, D130023J23RIK, Zfp773, Erc1, Ninj2, Epop, Ntsr1, Gfi1b, Chil4, Fut9, Actg2, Zfp867, 4930554H23Rik, Gm5859, Ube2d-ps, 5330421F21Rik, Npc1l1, 1010001B22Rik, Lrig2, C630004L07Rik,
Mesp2, Gm9930, Gm3893, Acsm3, Aplnr, Dmrta2, Ak8, Phgdh, Tgfb3, 4930423C22Rik, Cspg4, Tecpr2, Teddm2, Lypd6b, Pink1, Map1a, C030041B07Rik, Vwa5b2, S100a9, Lcmt2, Efcab12, Sec14l2, 2900064B16Rik, C2cd4c, 4833414E09Rik,
Bach2, Drd2, C1qtnf2, 8430429K09Rik, Gm20747, Sema4g, Catspere2, Adrb3, C77673, Hcn3, Spred3, Irf6, AA763521, Coro6, Smim1, Dusp23, 9830166K06Rik, 4632428C04Rik, 4933401H06Rik, Foxred2, Slc38a5, Fbn2, Slc25a23, Bloc1s3, A230057D06Rik,
Mup7, Eppk1, Spen, 2210402A03Rik

Gene list: Pink1 KO mouse GSE60413 sample 2268
Study: GSE60413
